Gene list: HCAR1 knockdown 96h HEPG2
Species: Homo sapiens
Database: Enrichr library L1000 Kinase and GPCR Perturbations
Set type: genes differentially expressed after knockdown, knockout, mutation or overexpression of the named gene
Resource: https://clue.io/

Up-regulated or higher (300):
TBCE, CDK17, PPIL6, MTX2, LOC100131532, SPRYD7, PHTF2, ULK2, ZNF208, ENPP4, DUX1, EPN1, NEU2, UBE2O, ELMO1, MTCH1, PEX16, KCNMB3, CIC, PRPH2, CCIN, ADAM2, NALF1, ADARB2, GOLGA8B,
GPATCH3, SEMA7A, ZNF281, ETV1, ACSM1, PHF1, MRPL39, RAN, LRAT, TEF, STEEP1, SCN1A, MAP4K3, KLF3, ATP4A, GNAI1, LTF, MYL7, ARMCX4, MRPL16, SPATA1, RYK, GRK1, TUBGCP4, DHODH,
BAK1, AIM2, DLX5, PJA1, UCKL1, IL5RA, RAB27A, GDF2, FAM149B1, PPP6C, HCRTR1, ABHD8, INS, NXPH4, SPICE1, AKAP4, VPS13B, TCP11L1, NEUROD2, GGTLC2, SLC6A5, TRMT2A, HIGD1B, ZNF484, BAG6,
HES2, FAM182A, SARDH, EIF4A2, CEP162, ZNF771, TBX4, DNAH2, TNP2, GRIA1, WNT11, CYSLTR1, EMSY, SIN3B, HIPK2, ALAD, MOGS, QTGAL, IL3RA, IFNA17, ZNF335, DTNB, SMG7-AS1, LRP5, NDUFV1,
RHOBTB1, PDE6D, CNTRL, MYT1L, KIFAP3, CIITA, TK2, CRYGC, INPP4A, LY6G6E, GJA9, LOC100131510, CPSF1, PIM2, CNOT4, TOMM40, ATAD5, TNS4, CEND1, ABHD17A, EVI5, SDK2, ZNF343, HEMK1, RTF1,
ACTA2, INVS, ZNF749, RNF41, ST8SIA5, DMTF1, CFAP410, ZFAND3, UGT2B4, MINDY2, CCDC69, CXCL2, TCOF1, DRD1, ZNF550, PTK7, NACC2, LDHAL6B, KDM7A, CD180, LOC79999, SEL1L, AIP, OR7E19P, PDAP1,
MEF2D, CARHSP1, DMRT1, EXOSC4, OGFOD1, CDH15, DCAF6, ST3GAL5, PFKFB1, ACKR5, LMAN1L, GOLGA8A, ITGBL1, FRS2, RAB6A, SLC1A6, LTB4R2, PSORS1C1, PLCB2, PPARA, EFNB1, FOS, CTRL, HOXA3, DNM1,
GPR173, IFNA8, NR2F6, HERC6, CADM3, TOR3A, UGGT2, IFNA2, SETD2, AMH, MC2R, CEMP1, CLK3, TXNL4B, FLAD1, INPP4B, EPN3, ERF, EXTL1, AMELX, BEX3, TXNDC15, LOC100506571, FAM13C, NFIC,
TCF3, SLC12A5, THNSL1, IFT56, NFKBIL1, ZNF613, ECE1, HS2ST1, THPO, ATXN10, GTF2H4, OLR1, CADPS, EIF2B4, SLC6A11, HOXA5, TWSG1, TNFSF18, GPT, ABCB11, IL13RA2, FRK, RABEP1, NUDT3, DCUN1D2,
MTOR, ZNF500, AP5Z1, GPR25, VDAC1, UCP1, GPATCH4, APOE, SIRT5, AAMDC, KDM4C, SLIT1, LUC7L, COL19A1, NR3C1, SRI, TSHZ2, MAP3K13, RHO, IRF4, HLA-A, DBH, KCNQ4, RNF122, BBS7,
WDR25, HLA-C, GABRR2, CPN2, CACNA1I, HIF3A, SAXO6, NR2F1, CYB561, CDC40, PDE4D, PLD2, CEACAM4, CACNA1F, AGAP2, SNRNP40, CHIA, TEX12, LEPR, POU6F1, ELAVL3, MICAL2, RAPSN, DYRK1B, TBKBP1,
NCAM2, FCN2, GPR162, KCNA6, PLD3, GJC2, MRC2, ESR1, WT1-AS, NECTIN1, PIP5K1A, PLCB1, GP1BB, COQ6, NIF3L1, DELEC1, CERNA1, NDST1, SLC25A31, ZNF205, SHBG, CUL4A, HDGFL3, CSNK1E, EVX1

Down-regulated or lower (300):
SFT2D2, SEMA4F, SYDE1, EMX1, SLCO5A1, RPS3, GRM8, RNF40, SEC24C, SRRM2, PRRX2, GTF3C2, STX3, EXOSC10, SCTR, SGSH, KPNA3, PHLDA2, IL17RC, NCAPG2, BCL2L14, GALNT10, SRP72, MYBPC3, NEDD8,
ELOVL1, EIF3J, LINC00474, PSMD2, DLGAP1, KPLCE, PIK3CG, PSME1, PDPR, GLS, VWA1, TMPRSS5, MTNR1B, DYRK1A, PXMP2, SF3B1, RTCB, SCFD1, LRP8, HTR1F, ORC5, SP2, ZNF460, VPS28, ZCCHC8,
MRPL44, GJB3, B3GALT5, PEAK1, GORASP2, COMMD9, IMPA2, SLC13A4, ARHGAP1, RIF1, RHBDD3, HUS1, XPNPEP3, RPL37, KLF12, SNRNP200, THTPA, IRF3, BIRC5, PGR, LOC339290, PLA2G3, OVGP1, MFHAS1, UFD1,
DIO3, TRDMT1, KCTD9, GFOD3P, PDS5B, PFN1, DTX2P1-UPK3BP1-PMS2P11, TMF1, LIMD1, ARHGEF5, TIAM1, NUP62, COIL, ARR3, SDHB, PSMB5, GALNT8, SLC5A5, ELF4, ZNF8, KCNK15, ITGAE, GLRX3, SNRPE, UTP18,
ANKS1B, ZNF783, PSMB6, PLAC4, NEFM, POU2F3, SLC25A44, RPL6, VWA7, COA7, TTI2, TRGV5, APOL6, MKI67, ADSL, PDCD2, MED8, DR1, RBM19, RPS4Y1, BAIAP2L2, SCML2, FASTK, AOC2, ASXL1,
TSR1, JAK3, GMNN, CD1A, STK25, MRPL3, GALR1, SH2D2A, TNXB, MRPL48, MRM2, DYM, GOLGA4, TIAL1, VIL1, RRP8, MCFD2, RPS6, RECQL5, TNPO2, FLJ11710, TINF2, ST3GAL2, ANAPC13, PPP1R13L,
GLRA1, NAA40, SNTB2, ARSB, PIDD1, PPIB, PKP3, H4C2, TIMM50, WDR44, ATAT1, UTP25, SNX29P2, FPR2, KRT35, KRT38, LYRM2, RUNX2, ZNF175, FUT6, API5, DENND2A, WDCP, ALOXE3, TRAC,
KAT8, CCZ1B, CERS6, DHX15, DUSP8, FOXRED2, SUN1, TMED5, GFRA3, FAM186A, ZMIZ1, POLH, RAD51C, CTSD, IL36RN, TOE1, CSTF1, CAPRIN2, CISD1, PTK6, PPP2R1B, TBC1D5, TMEM248, SLC29A3, TCERG1,
P3H1, KLK7, CDK6, PANK4, SIRPB1, SACK1E, PTH1R, KBTBD4, GPD1, ZNF813, GDF15, ANKRD40CL, TUBB2A, RNF4, POLR3B, BORCS8, ZBP1, THEM6, LINC01963, KHDRBS3, CPSF4, ECE2, GPR31, FBXL4, ACTMAP,
SCGB1D2, FBXL8, SLC4A7, ST13, H1-1, OR10C1, NFIX, LAMP2, H2BC3, CCDC82, EPCAM, FAM184A, PDK3, RPN1, ZNF337, QSER1, RNF32, STAG2, LTBP1, MPPED1, CCR4, LOC100134713, H2AC4, FKBP1B, CEP170B,
CENPA, CSE1L, PCBD1, CERT1, APEH, TGM3, KLK8, KIR2DL2, WNT16, OCRL, FAAP100, RNF138, GPN1, CEP250, HNRNPH1, CA12, ZNF814, PREX2, POLR2B, NOD2, PDE6B, MTF1, ASB1, NSD3, MAP4K2,
CA14, DLGAP4, H4C5, SCNN1G, NSA2, KCNJ14, ERCC4, NOP16, TJP1, IST1, ERI2, COX8A, IGHV5-78, SACM1L, CER1, SUCLG2, POF1B, THOC1, SLC30A5, MED28, TMBIM4, RBMY2FP, EPPK1, UBTF, ENOSF1
